Set: GSE147876,GSE147877 2 V 9 ENZALUTAMIDE HUMAN
Species: Homo sapiens
Database: Enrichr library RummaGEO DrugPerturbations 2025
Study: GSE147876, GSE147877
Set type: genes differentially expressed after treatment with a drug or compound
Resource: https://rummageo.com/

Up-regulated or higher (741):
ABCA1, ABCC5, ABI2, ABLIM1, ACAA2, ACOD1, ACOT4, ACTG1, ADARB2, ADCY1, ADCY8, ADD2, ADGRB2, ADIRF, ADRA2C, AGPAT4, AHNAK2, AIDA, ALDH2, ALDH7A1, AMIGO1, ANKRD29, ANO1, ANO9, ANP32E,
ANTXR1, AP3B2, APBB1, APH1A, APH1B, APLP1, ARAP3, AREG, ARHGAP29, ARHGAP31, ARHGEF17, ARHGEF19, ARHGEF2, ARHGEF26, ARHGEF40, ARHGEF6, ARMCX4, ARNT2, ARPIN-AP3S2, ARRDC3, ASAP2, ASPH, ASTN1, ATP12A, ATP1A3,
ATP1B1, ATP2B1, ATP6AP2, ATP6V1C2, ATP8A2, ATPAF1, ATRAID, AUNIP, B4GALNT1, BAMBI, BCAP31, BCAT1, BCOR, BCORL1, BEND7, BEX2, BEX5, BLOC1S4, BMAL2, BMERB1, BMP8A, BMP8B, BTBD3, BTG2, BTLA,
BUB1B-PAK6, C12orf75, C1QL4, C1R, C3orf70, CA9, CACNA2D2, CAMK1D, CAMK2N1, CBL, CBLN3, CBX2, CCDC28B, CCDC3, CCDC74B, CCDC80, CCDC85A, CCNQ, CD24, CD70, CD99L2, CDC20, CDC6, CDH19, CDK18,
CDON, CELF4, CELSR2, CEND1, CEP126, CEP43, CETN2, CFAP161, CFAP44, CFL2, CGRRF1, CHPT1, CHRDL1, CHST10, CHST14, CHST15, CHST2, CHTOP, CITED2, CKMT1A, CKMT1B, CKS1B, CLCNKA, CLDND1, CNNM4,
CNTN5, COL22A1, COL5A1, COLEC12, COMMD6, CORIN, CORO1A, CPNE4, CPT1C, CRAT, CRIM1, CRISPLD1, CRTC3, CSTPP1, CTNNBIP1, CTNND2, CTSH, CYFIP2, CYP26B1, DAAM2, DCHS1, DCTN3, DDC, DDOST, DDX1,
DEFB134, DEGS2, DENND1B, DENND2A, DENND2B, DENND5A, DHX36, DIXDC1, DKK3, DMBX1, DMKN, DNAAF3, DNAAF9, DNAH10, DNAJC6, DOK4, DPY19L1, DPYSL2, DPYSL5, DSN1, DTX3, DTX4, DUSP10, DUSP12, DUSP28,
DUSP9, DYNC2I2, DYRK3, EEF1AKMT4-ECE2, EFCAB14, EFHD1, EFNA1, EFNB1, EFNB2, EFNB3, EFR3B, EGFL7, EGLN3, EIF4A2, ELF3, ELF4, ELFN2, ELOVL4, EMILIN3, ENC1, ENO2, ENTREP2, EPB41L2, EPHA2, ERI3,
ERMAP, ERO1B, ETNK2, ETV4, F8, FADS6, FAM110B, FAM135B, FAM168A, FAM20C, FAM234B, FAM78A, FBLN1, FBLN2, FBXL16, FBXO2, FBXO44, FCGRT, FCHSD2, FHL2, FIGNL1, FKBP1A, FKBP9, FN1, FNDC4,
FRMPD3, FUT9, FUZ, GABRA5, GABRE, GALK1, GALM, GALNT10, GALNT15, GALNT17, GALNT6, GAREM2, GAS6, GASK1B, GDE1, GDI1, GDPD5, GGCX, GHDC, GJD3, GKN1, GLDC, GLT1D1, GLUL, GLYATL2,
GM2A, GNAO1, GNB1, GNG4, GOLIM4, GPC3, GPC4, GPR137, GPR173, GRB10, GRIK5, GRIN2C, GSDMD, GSDME, GSTM2, GSTM3, GSTO2, GYG2, GYPC, HACE1, HADHA, HADHB, HAUS4, HDAC1, HDAC6,
HEATR5B, HMGB3, HMGCS2, HOXC12, HP1BP3, HPCAL4, HRNR, HS6ST2, HTR6, HTRA1, IAH1, ICA1L, ICAM5, IDS, IER5, IFIT5, IFT172, IGFBP3, IGFBP5, IGSF3, IGSF8, IL13RA1, IL17RD, ILDR2, INAVA,
INHBA, INKA1, INKA2, INPP5B, INPP5J, ITGA1, ITGB1BP1, ITGB4, ITM2A, ITPRID2, IVNS1ABP, KCNG1, KCNH8, KCNIP3, KCNJ3, KCNK1, KCNK5, KCNQ1, KCNS3, KCNU1, KCTD3, KDELR3, KDM1A, KDM6A, KHNYN,
KIF16B, KIF2C, KIRREL1, KIRREL2, KLF11, KLF13, KLF5, KLHL1, KLHL5, LAGE3, LAMB1, LAPTM4B, LARS1, LBR, LDLRAD4, LDOC1, LEPROT, LFNG, LGALS8, LHX4, LIN7A, LLGL1, LMO4, LPL, LRATD1,
LRP12, LRRC8C, LRRK2, LRRN1, LRRN2, LRRTM4, LSAMP, LSM11, LTBP1, LY6E, LZIC, LZTS1, MAFG, MAGEA1, MAGEA10, MAGEA12, MAGEA3, MAGEA6, MAGEA9B, MAGED2, MAGEE2, MAN1A2, MAN1C1, MAP3K14, MAP3K21,
MAP6, MAPKAPK2, MAPRE2, MAPRE3, MARK1, MAST4, MAT2A, MATCAP2, MCAM, MCC, MCL1, MCRIP1, MCUB, MECOM, MED12L, METAP1, METTL3, MEX3A, MFSD6L, MGAT4A, MICAL2, MICOS10, MID2, MIPOL1, MKNK1,
MLLT11, MLXIPL, MMD, MMP12, MOB1A, MOB3C, MOGAT3, MRAS, MRC2, MRGPRF, MS4A15, MTHFD1L, MTHFD2, MUC13, MVB12B, MXRA7, MYCBP2, MYLK, MYRF, NAV1, NBDY, NBPF1, NBPF15, NCAM1, NDUFA1,
NECTIN3, NEDD9, NENF, NEURL1B, NFASC, NFKBIZ, NFRKB, NHS, NHSL1, NIPSNAP3A, NKX2-3, NLGN1, NLGN2, NLGN4X, NMD3, NME7, NOVA2, NPC1, NRBP1, NREP, NRM, NRP1, NRSN2, NRXN2, NUDT11,
NXN, OAF, OBSL1, OCRL, OTOP3, OTUD3, P3H3, P4HA2, PADI2, PALM2AKAP2, PARM1, PAX1, PAX7, PBX1, PCDH10, PCDH11X, PCK2, PCOLCE, PCYOX1, PDE6D, PDGFD, PDZD4, PDZK1IP1, PEG10, PGAP1,
PGCKA1, PGK1, PGM1, PHC1, PHF10, PHF19, PHF6, PHLDB2, PHYH, PIANP, PIK3R5, PIM2, PIR, PKIA, PKIG, PLA2G2A, PLAAT3, PLAU, PLCH1, PLEKHA2, PLEKHA7, PLEKHD1, PLIN4, PLP2, PLPP3,
PLS3, PLXDC2, PNMA3, POGLUT1, POGZ, POLA2, POMT1, PORCN, POU2F1, PPIH, PRAC1, PRDX1, PRIMA1, PRKAA2, PRKAR1B, PRKD2, PRKD3, PRLR, PRTFDC1, PSME1, PTBP2, PTGFRN, PXMP2, QKI, QNG1,
RAB27A, RAB39B, RAD54L, RBM23, REEP1, REEP2, RFX3, RGL3, RGS19, RGS6, RHOB, RIMS1, RIMS3, RIMS4, RMDN3, RNASEH2B, RNASEH2C, RND3, RNF103-CHMP3, RNF146, RNF157, RNF181, RPIA, RPL15, RPP25,
RPS12, RSPO4, RSRP1, RTL5, RTN4RL1, S100A13, S100PBP, SAGE1, SALL2, SAMD5, SCAMP5, SCARA3, SCPEP1, SCRN1, SDC1, SDC2, SDC3, SEC61G, SELENON, SEMA3F, SEPTIN3, SEPTIN6, SEPTIN8, SERPINH1, SERPINI1,
SESTD1, SFRP1, SGCB, SGCE, SGPL1, SGSM1, SH3BGRL3, SH3PXD2A, SH3RF1, SH3YL1, SIPA1L2, SIRPA, SIVA1, SLC10A3, SLC18B1, SLC1A1, SLC1A4, SLC22A15, SLC22A17, SLC25A24, SLC35D1, SLC41A3, SLC44A1, SLC4A2, SLC4A3,
SLC4A8, SLC5A6, SLC5A8, SLFN13, SLIT3, SLPI, SMAD3, SMARCA1, SMARCD3, SMOC2, SNX10, SNX17, SOD2, SORBS3, SORL1, SPEG, SPIN4, SPTB, SRXN1, SSR4, ST3GAL5, ST8SIA4, STAC, STAT5B, STBD1,
STEAP3, STK26, STRN, STXBP5, STXBP5L, STXBP6, SUPT7L, SUSD4, SUV39H1, SYT13, SYT17, SYT4, SYTL2, TACR1, TAF9B, TBC1D2B, TBX20, TCEA2, TCEAL1, TCEAL2, TCERG1L, TCFL5, TENM2, TENT5A, TESK2,
TEX15, TFDP1, TFF3, TFR2, TGFA, TGFBR3, TGOLN2, THBD, THNSL2, THRA, TIMP3, TLCD4, TLL1, TM2D3, TMCC2, TMEM106C, TMEM132A, TMEM179, TMEM201, TMEM38A, TMEM38B, TMEM51, TMEM59L, TMOD2, TMSB10,
TMSB4X, TMTC1, TNFAIP2, TNFRSF10D, TNIK, TNKS, TNNC1, TNS1, TOP2A, TOR3A, TP53, TP53I11, TRIB2, TRIM45, TRIM7, TRNP1, TSC22D3, TSHZ3, TSPAN3, TSPAN6, TSPAN7, TTF2, TUBA1A, TUBB4A, TUBG2,
TWIST2, TWSG1, UBB, UBE2Q2, UBL4A, UGT2B15, ULK2, UNC13C, USH1C, USP11, USP45, UXT, VAMP2, VAMP8, VANGL2, VASH1, VAT1, VAV3, VCF2, VOPP1, WASF1, WDR17, WLS, WNT5A, XDH,
XPR1, YBX2, ZDBF2, ZDHHC18, ZFTA, ZMAT1, ZNF185, ZNF214, ZNF469, ZNF496, ZNF629, ZNF687, ZNF703, ZNF704, ZNG1E, ZSCAN18

Down-regulated or lower (516):
VPS4A TTC6 RSL1D1 RYR2 OAZ3 BCAP29 SNUPN ZFAND3 MYO6 RGS3 PLA2G4F INTS13 CREB3L4 POTEI EHF VCY1B TBL1Y SLC38A1 SH2D4A CCDC43 EIF4G2 CMAS URB1 PRR14L GGCT
KCNN2 DDX3Y TSR1 APMAP SEC24D TENT4B EARS2 HNRNPA1 TMEFF2 ZNF43 ARFGAP3 ELOVL5 UTRN FBXO25 TMEM192 COLGALT1 NBEAL1 PXDN CAB39L SDSL TAB3 SMCHD1 NFIB CDH15 H2BC5
DIMT1 PPP1R14C ZNF85 DHRS7 MIMS2 RRP1B ZBTB16 BCL2L13 ZNF511 RDH11 FAM162A FEV MCTP2 MAPK13 STEAP2 SKIC2 ZNF793 CAPRIN1 RASSF3 RPS4Y1 IDH1 RBM47 MAPK8IP2 MARVELD1 USP9Y
MMS19 SACS PDXDC1 ZBTB10 NRIP1 RPL7L1 PSD3 ERBB3 MCM3AP SEL1L3 ALG2 ARTN SERBP1 EMP2 ZC3HAV1 LYRM7 CHORDC1 SEPTIN11 RPL14 EME2 EFNA5 EEF2K DIP2A CCNF SCARB2
DBT TNRC6B ADAM2 PLK1 TBL1XR1 CS PRKAR2A PGAM5 ZNF552 SELENOP GUCD1 TXN2 LOC112694756 STAP2 TTC39A CFAP298 GUCY1B1 NETO1 CBR1 SLC43A1 GSR DCAF16 NOSTRIN EPS15 GRHL2
KARS1 SIDT2 STK39 CAMKK2 FKBP5 H2AC6 DCAF6 DSC3 IGF1R SLC6A4 CCT2 RAB26 HOOK2 TPD52L1 SBNO1 DNAJA2 GPC6 ZNF737 DEF6 ZNF66 TANC1 C1orf116 PTPRM FAT1 SLC44A2
PI4KA CCDC47 SLC10A7 SLC38A4 BLTP3B TRPM8 ZFY ERGIC1 BCCIP LSM14A SFXN2 MRPS27 PEX26 POLR3E NUP188 ABCC4 ASMTL PLEKHH1 LYN UQCRC2 CFAP97 ZNF146 EPSTI1 RREB1 MTMR9
FARSA LARP4B CRISP3 ACADSB RAB21 SETD7 TTR IFIH1 GCAT HNRNPM TOX4 TMEM120B MBNL2 TSPYL1 SLC2A12 MAPK6 MMAA GHR TMTC2 CUL4A ZNF544 ZNF587B PSME3IP1 CYB5D1 CRYBG1
FAHD1 MRPS35 ZFYVE16 PSMD7 H2BC12 YWHAG SNX25 ADAM9 UBN1 TBC1D30 ACOX1 CTSO CLDN12 VPS37B KIFC1 MYADM PPFIBP2 PTBP1 PGM3 LDHB PCYT2 STAT2 THUMPD1 CHDH H2BC4
LACTB2 ZNF528 H4C15 GNAQ ZNF253 JPT2 TNS2 DAPK3 RDH13 DUSP16 UBE2G2 SLC39A10 LRBA SORD NF2 ILF3 GPRIN2 PTPN11 ARHGAP10 CCDC6 AHNAK PDLIM5 B4GALT1 PLCB4 GCNT2
PPFIBP1 LRRC59 GOLGA3 PROB1 PPFIA2 NAALADL2 ACACA PDCD4 LMAN1 PARG CDC42EP3 PHF14 MBNL1 ACLY IQGAP2 CENPN ABAT WDR7 EPB41L4B REPS2 ZNF814 LONRF1 ATF5 SASH1 SHLD2
WDR12 TTC3 MINDY1 PPP3CA ANO7 SRPK1 UBE2E2 SRPRA ARF3 ANK3 RHOU OSBPL8 ESYT1 SNRPA1 ACOT9 UFM1 H2BC11 NUP93 ARHGAP17 DGKH ZNF33B BHLHA15 SETD6 CAMK2D MYCBP2
G3BP2 SPRYD4 CDPF1 PDP2 DST ZNF385B NEDD4L ARHGAP26 XPO6 FECH MALT1 TFPI ADGRG6 MYO5C GALNT15 MMP1 VMP1 KLF6 VPS35 PITRM1 TJP1 TMEM184C TMEM164 DSG2 GNPDA1
ERVK3-1 AFF4 LONP2 JMY DEPDC1 MTERF4 FKBP11 ALPK3 PMEPA1 KIAA1671 LAMA1 ECI2 NAP1L1 DESI2 TLK1 PLK2 BLOC1S6 ASRGL1 SMARCC1 LAMA4 KIF21A H1-5 THBS1 SEC24B MYH13
TMT1A SGPP1 OTULINL PLPP1 ABHD2 TMPO CLCN3 JAG1 AMACR SECISBP2L GPNMB SYNJ2BP MTRFR ASAH1 CDK19 ATOSA ELK4 FOXP1 TRIM38 ZNF91 ETFRF1 SH3D19 PNPO ZNF429 MIURF
ELOVL7 TRUB2 AGPAT3 NCR3LG1 CNOT1 BAZ2A TRIM27 BANK1 SLC11A2 ALDH6A1 LIMS1 DHCR24 PLEKHB2 KCNMA1 GREB1 PEG3 H1-2 FBXL17 SLC39A8 RAB3B PDS5A FOXK1 TTC12 MLEC PRUNE2
APOL2 ZDHHC7 HERC3 PTCD2 MTDH CHD7 RCN1 PWP1 H3C7 CUL4B LRATD2 PVR TRIM14 MMP16 THRB LRIG1 TRPM4 SEC61A1 GUCY1A1 EPHA3 BMPR1B ACSL3 GPD2 SPG7 TXNL1
LPCAT3 ZNF75A COL3A1 HOXC6 SLC44A4 SCAF11 FRY ANTXR2 ELL2 EPHA6 TCF7L2 GGT1 ISYNA1 GOT2 TBC1D1 FGFR3 GAGE13 SLC9A2 TARBP2 RPS6KC1 ZNF586 STAT3 LDLR TMEM109 DDX60L
DTWD2 PTPRG RAB3D ATIC COQ4 SUGP2 EPM2AIP1 USO1 KDM4B SCARB1 EIF4E2 SLC39A6 MCCC2 CCND1 DDTL BDH1 NSUN2 CSTB WHAMM CADM1 GNMT SLC39A7 USP15 FYRD1 SUB1
C1orf21 PCDHB16 SEC23IP ALDH1A3 PLA2G12A RPL6 PLPP6 NKX3-1 DBI EIF4EBP2 REX1BD PPM1H IVD STYX UAP1 PICALM SON EEF2KMT USP32 ZNF480 TMPRSS2 SYNRG CLCN4 ENDOD1 LETM1
H2BC15 USP21 ZBED1 ADAMTS1 TBC1D9 SLC45A3 ARG2 WSB2 SHROOM3 TNRC6A ZNF254 SLC35F2 LRRFIP2 ERGIC2 MMACHC VDAC1
